Organism: Homo sapiens
Source: Harmonizome dataset CMAP Signatures of Differentially Expressed Genes for Small Molecules
Set type: small molecule perturbation
Association: gene-small molecule associations by differential expression of gene following small molecule perturbation
Measurement: gene expression by microarray

Increased expression (97):
- ABCA1 (ATP binding cassette subfamily A member 1)
- ABCG1 (ATP binding cassette subfamily G member 1)
- ABTB2 (ankyrin repeat and BTB domain containing 2)
- ACADSB (acyl-CoA dehydrogenase short/branched chain)
- ADAM22 (ADAM metallopeptidase domain 22)
- ADD2 (adducin 2)
- AKAP8L (A-kinase anchoring protein 8 like)
- ALDH1B1 (aldehyde dehydrogenase 1 family member B1)
- ANGPT4 (angiopoietin 4)
- AREG (amphiregulin)
- ARSD (arylsulfatase D)
- ATP6V0A2 (ATPase H+ transporting V0 subunit a2)
- BET1L (Bet1 golgi vesicular membrane trafficking protein like)
- C1orf105 (chromosome 1 open reading frame 105)
- CDC42 (cell division cycle 42)
- CDKL1 (cyclin dependent kinase like 1)
- CLCF1 (cardiotrophin like cytokine factor 1)
- CLCN7 (Cl-/H+ antiporter 7)
- COX6A2 (cytochrome c oxidase subunit 6A2)
- CTAGE1 (cutaneous T cell lymphoma-associated antigen 1)
- DIMT1 (DIM1 rRNA methyltransferase and ribosome maturation factor)
- DUSP4 (dual specificity phosphatase 4)
- DVL2 (dishevelled segment polarity protein 2)
- ENTPD1 (ectonucleoside triphosphate diphosphohydrolase 1)
- FCGRT (Fc gamma receptor and transporter)
- FER1L4 (fer-1 like family member 4 (pseudogene))
- FGD1 (FYVE, RhoGEF and PH domain containing 1)
- FGF4 (fibroblast growth factor 4)
- FURIN (furin, paired basic amino acid cleaving enzyme)
- FZR1 (fizzy and cell division cycle 20 related 1)
- GRIK5 (glutamate ionotropic receptor kainate type subunit 5)
- GYPB (glycophorin B (MNS blood group))
- H2AC14 (H2A clustered histone 14)
- HFE (homeostatic iron regulator)
- HSD17B8 (hydroxysteroid 17-beta dehydrogenase 8)
- IDH3G (isocitrate dehydrogenase (NAD(+)) 3 non-catalytic subunit gamma)
- IGHM (immunoglobulin heavy constant mu)
- INO80D (INO80 complex subunit D)
- IQSEC2 (IQ motif and Sec7 domain ArfGEF 2)
- ISG20L2 (interferon stimulated exonuclease gene 20 like 2)
- KCNQ1 (potassium voltage-gated channel subfamily Q member 1)
- LILRB3 (leukocyte immunoglobulin like receptor B3)
- MAOA (monoamine oxidase A)
- MIR600HG (MIR600 host gene)
- MMP16 (matrix metallopeptidase 16)
- MTRF1L (mitochondrial translation release factor 1 like)
- MYH14 (myosin heavy chain 14)
- MYO6 (myosin VI)
- NAAA (N-acylethanolamine acid amidase)
- NBEA (neurobeachin)
- NCS1 (neuronal calcium sensor 1)
- NDE1 (nudE neurodevelopment protein 1)
- NF2 (NF2, moesin-ezrin-radixin like (MERLIN) tumor suppressor)
- NINJ2 (ninjurin 2)
- NLRP1 (NLR family pyrin domain containing 1)
- NPFFR1 (neuropeptide FF receptor 1)
- NPPA (natriuretic peptide A)
- OAS2 (2'-5'-oligoadenylate synthetase 2)
- PAIP2B (poly(A) binding protein interacting protein 2B)
- PBXIP1 (PBX homeobox interacting protein 1)
- PDK4 (pyruvate dehydrogenase kinase 4)
- PDLIM7 (PDZ and LIM domain 7)
- PLCL2 (phospholipase C like 2)
- PPP2R3B (protein phosphatase 2 regulatory subunit B''beta)
- PTCH2 (patched 2)
- PTPRN2 (protein tyrosine phosphatase receptor type N2)
- PURG (purine rich element binding protein G)
- PVR (PVR cell adhesion molecule)
- RGS14 (regulator of G protein signaling 14)
- RNF39 (ring finger protein 39)
- RPL10 (ribosomal protein L10)
- RPL23AP53 (ribosomal protein L23a pseudogene 53)
- RPRM (reprimo, TP53 dependent G2 arrest mediator homolog)
- RPS3A (ribosomal protein S3A)
- RUFY3 (RUN and FYVE domain containing 3)
- RUNDC3A (RUN domain containing 3A)
- SARM1 (sterile alpha and TIR motif containing 1)
- SCAMP5 (secretory carrier membrane protein 5)
- SELPLG (selectin P ligand)
- SLC10A1 (solute carrier family 10 member 1)
- SLC25A23 (solute carrier family 25 member 23)
- SLC48A1 (solute carrier family 48 member 1)
- SLC67A1-AS (SLC67A1 antisense RNA)
- SP140 (SP140 nuclear body protein)
- SPTBN1 (spectrin beta, non-erythrocytic 1)
- SPTLC2 (serine palmitoyltransferase long chain base subunit 2)
- SULF1 (sulfatase 1)
- TM4SF20 (transmembrane 4 L six family member 20)
- TNS1 (tensin 1)
- TRD (T cell receptor delta locus)
- UCP1 (uncoupling protein 1)
- ZFHX2 (zinc finger homeobox 2)
- ZNF280B (zinc finger protein 280B)
- ZNF385D (zinc finger protein 385D)
- ZNF76 (zinc finger protein 76)
- ZNF771 (zinc finger protein 771)
- ZNF93 (zinc finger protein 93)

Decreased expression (100):
- PIR (pirin)
- DNAAF2 (dynein axonemal assembly factor 2)
- PNOC (prepronociceptin)
- SECISBP2 (SECIS binding protein 2)
- TCTN2 (tectonic family member 2)
- IGFLR1 (IGF like family receptor 1)
- N4BP2L2-IT2 (N4BPL2 intronic transcript 2)
- TMA16 (translation machinery associated 16 homolog)
- YEATS4 (YEATS domain containing 4)
- MYBL1 (MYB proto-oncogene like 1)
- GARRE1 (granule associated Rac and RHOG effector 1)
- AMT (aminomethyltransferase)
- DHRS9 (dehydrogenase/reductase 9)
- LRCH3 (leucine rich repeats and calponin homology domain containing 3)
- EPHX1 (epoxide hydrolase 1)
- ATF3 (activating transcription factor 3)
- HCAR3 (hydroxycarboxylic acid receptor 3)
- TNNT1 (troponin T1, slow skeletal type)
- PTGS2 (prostaglandin-endoperoxide synthase 2)
- TSPYL2 (TSPY like 2)
- VPS39 (VPS39 subunit of HOPS complex)
- GEM (GTP binding protein overexpressed in skeletal muscle)
- ACYP2 (acylphosphatase 2)
- IL1RAP (interleukin 1 receptor accessory protein)
- EHBP1L1 (EH domain binding protein 1 like 1)
- UPB1 (beta-ureidopropionase 1)
- RBM42 (RNA binding motif protein 42)
- GUSBP3 (GUSB pseudogene 3)
- NTSR1 (neurotensin receptor 1)
- RPL13P5 (ribosomal protein L13 pseudogene 5)
- CD69 (CD69 molecule)
- DUSP8 (dual specificity phosphatase 8)
- NPDC1 (neural proliferation, differentiation and control 1)
- AAR2 (AAR2 splicing factor)
- POLM (DNA polymerase mu)
- ERCC6 (ERCC excision repair 6, chromatin remodeling factor)
- DUSP5 (dual specificity phosphatase 5)
- TBC1D17 (TBC1 domain family member 17)
- C11orf21 (chromosome 11 open reading frame 21)
- PECR (peroxisomal trans-2-enoyl-CoA reductase)
- MAVS (mitochondrial antiviral signaling protein)
- CHMP1A (charged multivesicular body protein 1A)
- G6PD (glucose-6-phosphate dehydrogenase)
- CHCHD3 (coiled-coil-helix-coiled-coil-helix domain containing 3)
- IFIT2 (interferon induced protein with tetratricopeptide repeats 2)
- NME3 (NME/NM23 nucleoside diphosphate kinase 3)
- HERC3 (HECT and RLD domain containing E3 ubiquitin protein ligase 3)
- APOL6 (apolipoprotein L6)
- NEIL3 (nei like DNA glycosylase 3)
- ACAD10 (acyl-CoA dehydrogenase family member 10)
- THOP1 (thimet oligopeptidase 1)
- LNPEP (leucyl and cystinyl aminopeptidase)
- CPAP (centrosome assembly and centriole elongation protein)
- SND1-IT1 (SND1 intronic transcript 1)
- EPHA4 (EPH receptor A4)
- SMAD7 (SMAD family member 7)
- CHKB (choline kinase beta)
- ZNF222 (zinc finger protein 222)
- EEF2KMT (eukaryotic elongation factor 2 lysine methyltransferase)
- NUDT13 (nudix hydrolase 13)
- ZBTB25 (zinc finger and BTB domain containing 25)
- MYO1E (myosin IE)
- KLHL26 (kelch like family member 26)
- IFI6 (interferon alpha inducible protein 6)
- MRM1 (mitochondrial rRNA methyltransferase 1)
- PAFAH1B2 (platelet activating factor acetylhydrolase 1b catalytic subunit 2)
- EDC3 (enhancer of mRNA decapping 3)
- GNG11 (G protein subunit gamma 11)
- CSF2RB (colony stimulating factor 2 receptor subunit beta)
- MAP3K7CL (MAP3K7 C-terminal like)
- PPFIA4 (PPFI scaffold protein A4)
- POR (cytochrome p450 oxidoreductase)
- FLCN (folliculin)
- ECM1 (extracellular matrix protein 1)
- CCDC69 (coiled-coil domain containing 69)
- RGS2 (regulator of G protein signaling 2)
- CCL2 (C-C motif chemokine ligand 2)
- MUM1
- GPATCH3 (G-patch domain containing 3)
- STAP1 (signal transducing adaptor family member 1)
- FEM1C (fem-1 homolog C)
- DGLUCY (D-glutamate cyclase)
- APH1B (aph-1B gamma-secretase subunit)
- INF2 (inverted formin 2)
- EGR2 (early growth response 2)
- RGS13 (regulator of G protein signaling 13)
- MAP1S (microtubule associated protein 1S)
- SNX16 (sorting nexin 16)
- PTX3 (pentraxin 3)
- ZNF468 (zinc finger protein 468)
- RNF126P1 (ring finger protein 126 pseudogene 1)
- CCL4 (C-C motif chemokine ligand 4)
- LRRK1 (leucine rich repeat kinase 1)
- PEX26 (peroxisomal biogenesis factor 26)
- PTCD1 (pentatricopeptide repeat domain 1)
- IRF7 (interferon regulatory factor 7)
- CDK3 (cyclin dependent kinase 3)
- GCH1 (GTP cyclohydrolase 1)
- ENTPD6 (ectonucleoside triphosphate diphosphohydrolase 6)
- EGR3 (early growth response 3)

Gene set: etofenamate-2907
